Organism: Mus musculus
Source: Enrichr library RNAseq Automatic GEO Signatures Mouse
Set type: genes differentially expressed between conditions of a GEO RNA-seq study

Up-regulated or higher (250):
1700048O20Rik, 2810459M11Rik, 3110053B16Rik, 5730507C01Rik, 9130008F23Rik, A330044P14RIK, Abhd14a, Abtb3, AC182748.2, Adamts19, Adamts2, Adcy1, Alox8, Apobec2, Arhgap28, Arhgef26, Dok1, Asic3, Ass1, Atg10, Atp2a3, B4galt5, Bcan, Bcl2l11, Bin1,
Boc, C730034F03Rik, Cables1, Calb2, Camk2b, Cbs, Ccbe1, Ccdc3, Cd72, Cd9, Cdkl1, Cfap53, Clmb, Clstn2, Cnmd, Cpne9, Crat, Crlf1, Dio2, Dkk3, Dnah7b, Dpf3, E130114P18Rik, Ecrg4, Eif3e,
Eif4a-ps4, Emid1, Emx2, Etv4, Eya4, Fbxo4, Flot1, Flrt1, Foxn3, Foxred2, Fut7, Fzd10, Galc, Galnt15, Gdf10, Gfap, Gipr, Gm10359, Gm10548, Gm11400, Gm11733, Gm12671, Gm13199, Gm14038, Gm14308,
Gm14740, Gm18190, Gm21778, GM21967, Gm28036, Gm3052, GM42688, Gm43743, Gm6166, Gm8108, Gnptab, Gpam, Gphr, Gpr156, Gramd2b, Grk3, Grm3, Gsg1l, Gstm5, H2-D1, H2-Eb1, H2-T24, Hmgb1-ps2, Hrk, Htr2a,
Htra1, Hydin, Igsf9b, Il18rap, Il1a, Inhca, Itpr1, Jakmip3, Kcnip2, Kcnj10, Kcnk1, Kcns3, Kif26b, Kif6, Klf9, Klhl35, Klhl42, Krt12, Lef1, Lmx1a, Sap25, Lrig1, Lrpprc, Lrrc75b, Lrrn2,
Ltbp1, Ltk, Ebf3, Mboat1, Mical2, Mid1, Mrip-ps, Mterf1b, Myzap, Ndufaf7, Necab2, Nhlh2, Nlrp5-ps, Npcd, Nr1i3, Nt5dc3, Nxnl1, Id3, Mia, Pank1, Pappa, Pappa2, Pcdha3, Pcdha6, Pcdha9,
Pcdhb3, Pcdhga10, Pcdhga11, Pcdhga2, Pcdhga3, Pcdhgb1, Pcdhgb4, Pcdhgb5, Pcdhgb6, Pcdhgb7, Pdzd2, Pgcka1, Piwil1, Pnma8c, Pnmt, Pot1b, Pp2d1, Ppfia4, Ppp1ccb, Ppp1r16b, Prelp, Prkcg, Prkn, Prox1, Prrt1,
Prrt3, Pstk, Ptk2b, Ptprn, Rapgefl1, Rasd1, Rasgrf1, Rcan2, Rdh9, Rgs9, Rims1, Rassf4, Rnps1, RP23-154H18.2, RP23-179K7.3, Rpl3, Rpl34-ps1, Rps18, Rps3a2, Rps4l, Rsph3b, Rspo2, Ryr1, Samd5, Sec31b,
Sik1, Sipa1l1, Slc17a7, Slc1a2, Slc35g1, Snx10, Snx29, Sos2, Spdya, Sprtn, Sptb, Srl, Stat3, Stc2, Syt7, Tac2, Tbata, Tbc1d4, Tdg, Tent2-ps1, Tesc, Tgfb2, Tgif2-ps2, Tlr1, Tmem132b,
Tmem200c, Tmem254, Tmem42, Tnc, Tnfrsf19, Tpbg, Tpm3-rs7, Trim52, Trp73, Tspo2, Ttll3, Uck2, Unc119, Usp43, Vmn1r-ps73, Wdr43, Wnt2b, Wnt3a, Wnt8b, Xpc, Xpot, Zfp346, Zfp385b, Zfp433, Zic5

Down-regulated or lower (250):
Gpr179 Anxa2 BC107364 Clip4 Ebf1 Lamc2 Tm6sf2 Tshz1 Trim30a Nkx2-1 Thrb Crybg3 Haus5 Gltp Rab32 Klf4 Pbx3 Crabp1 Vax1 Zfp663 Dhrs11 Abcc6 Colec11 Rxrg Cd36
Capn11 Spats1 Fut2 Fgfbp1 Gm18733 Apln Ppp1r3b Copz2 Fcna Rnps1-ps Lta Lst1 Cd93 Magel2 Mal Cngb1 Hmga1b Gsn Bgn Foxp2 Prkd3 Anxa1 Gapdh-ps16 Rftn2 Dlx2
Sdr42e1 Rapgef3 Dsc3 Pkd1l1 Cpne1 Ahnak S100a6 Tbx15 Spc25 Abcb1a Ubtd1 Gm6969 Dhrs7 Fgf17 Nhsl2 Prb1b Dhrs7l Rapgef6 Gm44984 Elovl1 Rad54b St14 Gm9830 Bmf Gxylt1
Gm12573 Rflnb Gask1b Ly75 Ccdc28a Papln Rpl3-ps1 Smagp Zfp618 B430218F22Rik Cdca7 Liph Zfp503 Meis1 Pkdcc Rps6ka6 Rps18-ps3 Bcl11b Serpinc1 Rps19 Cdkn1c Acaa2 Tdg-ps2 Drd2 Tnfrsf13b
Hat1 Taf13 Ikzf5 Dclk3 Mettl6 Zfp185 Meis2 G6B Ier3 Rem2 Cd300lf Pclaf Rps13-ps1 Col1a1 Tstd3 Tbk1 Evi2a Hmgn5 Glipr2 Camk4 Isl1 GM20425 Fignl2 Nexn Tdg-ps
Arhgap40 Fkbp11 Adgrf4 Cldn1 Carnmt1 AI467606 Arhgap24 Sbsn Gm21854 Enox1 Rffl Ptgs1 Slc38a4 Slc10a7 Dgkk Dlx5 Klhl13 Rrad Lbh Rnaseh2b Il17rc Rps2-ps10 C4b Lum Gm17907
H2-Q6 Fbn2 Tmtc2 Dlx6 Tmem176a Gpr88 Gsx2 Alk Frem1 H2bc6 Ednra Atp6v0c-ps2 Syt6 Smoc2 Gm20422 Agtr2 Laptm4b Dtx3l Acy3 Tlr12 Erich2 Sp9 Rps18-ps5 Vps52 Pagr1a
Metrn Itgb3 Galnt14 Adh6b Aqp7 Sh3pxd2a Gm6311 Emilin1 Slc24a5 Grm4 Clec16a Rbbp8 Erbb3 Spice1 Dnah14 Nanp Rac2 Rps2-ps6 Cfap57 Rab43 Gm8707 Nectin4 Abi3bp Pon2 Helt
S100a16 Pcdha12 Ostf1 Stxbp3 C130074G19Rik Lrrk1 Sox8 C3ar1 Xkrx Bspry Glo1-ps Sox1 Rassf8 Dlk1 Kcnb1 Kif11 Cdh1 Tmem88 F11r Coxfa4l2 Ttc34 Lbp Gja5 Tmem123 Zng1
Errfi1 Sgo2a Rps18-ps6 Nlk Ptbp3 Hgf Mall Potefam3e Gm3551 Ikzf1 Zkscan16 Casq1 Cpa1 Myom2 Rdh12 Brs3 Gm18600 Emp1 Pou3f4 Stab2 Rnd3 Pcdhgb8 Serpinb6b Myt1 Acer1

Gene set: Cd93 Astrogenesis Mmrn2 Zfp503 GSE134642 1
Study: GSE134642
